Organism: Homo sapiens
Source: Harmonizome dataset LINCS L1000 CMAP Chemical Perturbation Consensus Signatures
Set type: small molecule perturbation
Association: gene-small molecule associations by differential expression of gene following small molecule perturbation
Measurement: gene expression by L1000 assay

Increased expression (270):
H3-3B, MAGEA12, LBR, SNX24, NUP85, EEA1, RRAD, HLA-DPA1, CLEC2D, CPOX, ITIH5, RPGRIP1L, CACNA1G, RARA, KIF5C, RAI14, LAMB1, SACS, FMO1, CCR7, TPTE, KCNK13, NXPE3, MLH3, SMCHD1,
TRPC1, MAP3K9, TUBB6, RUNX1T1, JPT1, SCRN3, CDKN1B, MBD5, ZNF480, KRT84, NUP107, SFMBT1, HSD3B1, FOXA1, CNDP2, MAGEA3, SLC34A2, LPP, CDK4, C2CD5, SOAT1, CMA1, DDX52, QTRT2, TMEM268,
POGLUT2, CACNA1D, LPAR4, GUCY2F, CEP15, LGALS13, TAF1A, UTRN, MYH10, COL15A1, MFAP4, DNASE2B, PGS1, CAMK4, THNSL1, TNFSF4, FLNC, NAT9, VCAN, WDR91, CCDC47, NECAB3, MPI, TTN, TAF9B,
HEATR6, CCT2, MEIS1, FCGR2A, NALF1, NAALADL1, MTAP, CLGN, HLA-DMA, BNC2, HBE1, KLK2, MRPL36, ATP2A2, TDP1, HLA-DRA, WDHD1, PLXNC1, CHRNA1, SRR, CHM, ISLR, SKP2, ACTR8, PITPNA,
COL18A1, TRIM14, GARNL3, F10, TUSC3, ANGPTL2, ANGPTL8, HNRNPA3, PFKM, NEU2, MRPS7, CAND1, PRMT3, SUPT20H, CCL13, R3HCC1L, CMAS, FKTN, MRPL24, BPESC1, SLC12A8, WARS2, MAGEA10, ENOX1, KRT19,
KANK2, ACD, THSD4, SENP7, ZNF682, PARG, TGM2, EDNRA, ZNF334, SLFN12, COL5A1, PSMG1, TLL1, FAM86C1P, MAB21L4, VHL, LPGAT1, MINDY3, MYH3, OCM2, ZBTB10, NBEA, IMPDH2, SYNGR2, FCGR2B,
ARHGEF26, RCBTB1, ZSCAN12, SGSH, IGFBP4, SLC15A3, PKD1L1-AS1, ADAMTSL4, SST, RAB21, ZNF141, FLVCR2, SOX1, MYH8, VWA8, DIO2, COMMD4, NOL10, MMP2, SOBP, GPR63, GABRE, HMHB1, RAB30, TMEM97,
CRYBG3, LAMA2, PPM1E, REV3L, ASTN2, CADM3, SPATA31F2P, SYNPO2L, REXO5, MAP3K12, STX17, HIC1, STK4, AGBL3, SEPTIN9, OSGIN2, FCER2, CEP192, NID1, NDUFB2-AS1, RPE65, MSC, RBL1, MOBP, OR2F2,
ALDH1A3, TRAF5, WWC1, TSEN34, FCMR, NAAA, SHMT2, LGALS14, ENDOU, THG1L, PDZRN3, CDY1, F2RL3, FILIP1L, DYNLT1, LIG3, SYNC, ADGRA2, SAMD4A, CCL25, MCAM, NLRP1, NFKB1, ZNF613, PPP1R17,
TMEM140, BAZ2B, SGCE, SEC63, ITGAX, ZSCAN9, FBL, ZCCHC4, TRAPPC13, SPON2, KRT36, KLHL23, PDCD1LG2, ALOX15, XYLB, SHCBP1, FAM13C, TNNI1, HSPD1, CHSY1, ITSN1, TLR6, EN2, CKAP2, ZNF205-AS1,
BLMH, PRND, KCND2, LRIG1, TBC1D16, HEMK2, NBL1, ELOVL2, ACOX2, GSTK1, RAB3GAP1, GNS, PUS7, VGLL3, ZNF234, PIK3C2A, GPN2, CHRNB4, ZNF536, KLHL41

Decreased expression (233):
HTATSF1, HOXC11, CHI3L1, PINK1, HYAL1, SIGLEC15, PIK3C2G, GCDH, PLCG2, NECAB2, SLC28A3, HOXC10, NCAPD2, MS4A3, EPX, GRHPR, ACTL8, CMPK1, TSN, TEKT2, MZF1, MYCN, SIL1, NCAN, SRPRB,
BMP2, COBL, CD5L, RGS13, IDS, OFD1, PRG2, BAG6, CHST4, NDUFB8, KRT9, SCRG1, CRABP1, ELANE, RNASE2, RAB6B, RERGL, DPP6, CAMP, TFDP3, MMP9, HTRA1, A1CF, PPP3R1, ACSM5,
CLDN18, GNL1, TROAP, KCNA2, BUB1B, TPMT, TMPRSS4, SLCO4A1, HPGD, NFKBIA, ALAS1, S100A5, NEO1, SLC9A6, ITGA10, DNAH9, RPS6KA2, FLAD1, HSPA2, JAG1, DENND6B, TPD52L2, NPY1R, H1-2, CST3,
ADCY8, LTBP1, MYL1, CCNB1IP1, DLX4, NAB2, ACKR5, EN1, MT1M, BCKDHA, CYP2E1, UBAC1, WRAP53, PRTN3, TESPA1, BIK, COL11A2, ENTREP1, MFAP3L, PIH1D1, CTNND2, PAK3, ZBTB16, GLYR1, RNASE3,
CUL9, ETV7, PRG3, FAM32A, PRAMEF10, CA2, NELFE, CEBPE, PTOV1, FOCAD, EI24, NDRG2, HOXC5, IL1R2, ANXA10, DYNC1I1, DNAH6, NDST3, WAS, CETP, CD68, ATG9A, STX8, FAM90A1, AARS1,
MST1R, CELSR2, KCNK5, ALDH1L1, SPINK2, MAST4, PCMT1, PDE8B, CYP26A1, AZU1, PPP2R5D, CCHCR1, AKIRIN1, RPL32, IDE, NTAN1, RASA4, SGK2, HNRNPL, ORM1, CLASP1, KIF2C, TNF, BID, C11orf16,
ZNF574, YTHDF2, CXXC1, CLCN7, HLA-E, DEFA4, IRX5, DEPP1, RING1, COL9A1, MIR9-1HG, ERCC1, NUDT11, NDST4, VAV1, CIAO3, FNDC4, PRSS21, MYO7A, SEMA6C, CCDC71, DNAH7, PLA2G2D, NSFL1C, CDO1,
IP6K1, GFAP, DHX32, PPP2CA, TNFAIP8, HOXA5, CSNK2A2, TSNAXIP1, DRC9, CMKLR1, CAB39, CLINT1, NOTCH4, GABRB1, HLA-A, GP1BA, NFKBIL1, SKIC2, BUB1, HOXA4, DLG3, BCORL1, SNRNP25, ZNF408, RASIP1,
KCNN1, ST3GAL5, SAMM50, HGFAC, EXTL2, USP29, RPL19, CLIP2, LONRF3, KCMF1, CUL3, CTDP1, CNMD, PPP2R2D, MAP2K5, ARHGEF4, BMP6, EGR1, MAOB, MARK4, CHST8, ACP6, ANAPC5, NDUFA9, SH3GL3,
CD320, PAX6, HJURP, RUSC2, AKAP8L, GLUD1, HMGXB3, MKI67

Set: BRD-K36228696
